Organism: Homo sapiens
Source: CM4AI KOLF21J CRISPRi Gene Perturbation Atlas, Harmonizome

Up-regulated genes (245):
ADA, ADGRF1, ADGRF5, ADH1A, ADM, ADRA2B, AGPAT2, AGR3, AIPL1, ALDH8A1, ALOX5AP, ALOXE3, ALX4, AMN, AMPD1, ANKRD63, ANXA8, AP5S1, APH1B, APOA1, AQP1, ARMC9, ASB5, ASMT, ATOH8,
BIRC7, BLNK, C6, CARNS1, CASQ2, CCDC42, CCDC85B, CCDC88B, CD274, CD34, CD36, CDCP2, CELF6, CFAP157, CHRNA1, CIRBP, CLCNKB, CLDN16, CLEC14A, CLEC18A, CNGB3, CNTF, COL22A1, CPHXL2, CRYGB,
CSGALNACT1, CTAG2, CTAGE9, CYP2C18, DCLK2, DDX50, DERPC, DNM3, DQX1, EBLN1, EGFL6, EOMES, ERICH6B, ESPNL, EXD1, F13A1, F9, FAM135B, FAM177B, FAM222A, FAM24B, FAM3D, FAM43B, FAM78A, FCAR,
FCGR2A, FKBP1C, FXYD2, GARIN1A, GBA3, GBP6, GDF7, GDPD4, GNMT, GOLGA8Q, GPR37L1, GPR68, GPR78, GPX6, GRAP, H2AC19, H4C14, HAMP, HAPLN2, HBZ, HEATR6, HKDC1, HLA-F, HMX1, HNRNPA1,
IL12A, IL17B, IRF7, JCHAIN, KCNA1, KCNA6, KCNE4, KCNJ4, KLHL10, KLHL33, KLHL7, KLK7, KLLN, LAMTOR4, LAT, LEF1, LMBRD2, LPO, LRRC24, LRRIQ3, LRSAM1, LST1, LTB4R2, LVRN, LY6G5B,
LY6G5C, LY6L, LYVE1, LZIC, MAB21L3, MAPK11, MCHR1, MEP1A, MKRN3, MKS1, MOG, MS4A5, MTNR1B, MYCBPAP, NCF1, NOG, NPBWR1, NPFFR1, NSG2, NTRK1, NXF2B, OR2A42, OR56A4, OR6F1, OR8D4,
OVCH1, P4HTM, PARK7, PCDHA7, PDK4, PHACTR1, PHPT1, PITX2, PITX3, PKD1L1, PLA2G12B, PLAAT4, POU3F4, PRICKLE4, PSMD1, PTCHD1, PTGDS, PTGFR, RAB9A, RELCH, RGS11, RGS22, RGS9BP, RHAG, RHOJ,
RNASE9, ROBO4, RTL5, SAMD9, SCPPPQ1, SELL, SEMA3G, SEZ6L, SFTPB, SHCBP1, SLC16A11, SLC23A1, SLC34A1, SLC43A1, SLC46A2, SLC47A1, SLC4A9, SLC51B, SLC6A13, SLC6A7, SMARCD3, SMCO3, SMIM36, SNTG1, SP100,
SPACA5, SPNS2, SRA1, SRXN1, STMN1, STUB1, STX19, SULT2A1, SVOP, SWSAP1, SYTL3, TAB2, TAS2R13, TDRD10, TF, TLE7, TM4SF1, TMEM132D, TMEM204, TMEM223, TMPRSS11F, TOM1L2, TRIM15, TRIM50, TRIM60,
TSKS, TSPYL1, TTC9, TUBA3E, TWIST1, UNC93A, UTS2R, VASH2, VMO1, WAS, WFDC10A, WNT9B, ZC3H12D, ZFP90, ZIM3, ZNF285, ZNF316, ZNF550, ZNF705G, ZNF763

Silenced gene: AEBP2
